Organism: Mus musculus
Source: Enrichr library HDSigDB Mouse 2021
Set type: gene signatures collected for Huntington's disease research
Resource: https://www.hdinhd.org/

Genes (540):
Pqbp1, Ankrd16, Gykl1, Nlrp2, Smpdl3b, Prdx4, Zrsr2-ps1, Snap47, Hspa1b, Utp14a, Rps6ka3, Pxmp4, Atp11c, Rhod, Trappc3, Smc1a, Egln3, Ube2q1, Sin3a, Slc25a13, Tob1, Kdm6a, Pttg1ip, Reps2, Rapgef1,
Siva1, Tgfbrap1, Shank2, Frmd4a, Emc9, Kti12, Rbms1, Sfxn2, Ddx28, Emc8, Kctd12, Ddx3y, Zgrf1, Heatr1, Fam117b, Supv3l1, Lmbr1, Fdx2, Aig1, Fam124a, Maneal, Eola1, Kpna1, Hspa1a, Rbmx2,
Bmp2k, Ercc6l, Eif1ax, Snapc3, Jmy, Mboat7, Itgb1bp1, Mrps2, Rbm46, Gprc5b, Bola2, Ppp1r15a, Qdpr, Npffr2, Ccdc169, Vav2, Mbd4, Emc1, Ttc14, Morc4, Prep, Fancb, Tbc1d13, Susd5, Ybey,
Ing3, Lhfpl4, Lancl2, Tceal1, Cpt1c, Mettl1, Msto1, Rimklb, Mtmr1, Slc9a6, Fam3a, Gla, Mllt3, Mmgt1, Cadm2, Ocrl, Coprs, Tafa5, Wdr17, Dkc1, Rpl10l, Haus7, Tbc1d7, Ddx51, Grb10,
Map7d3, Kdm3a, Gfer, Becn1, Ldoc1, Susd1, Yeats2, Slc25a5, Mcat, Nova1, Gprasp1, Mettl16, Mospd1, Lrrc8a, Nr2f2, Trim61, Stk26, Wdr27, Usp9y, Tbc1d8, Tceal3, Apoo, Ripk4, Synj2, Xpnpep3,
Pnp, Pawr, Vps53, Knstrn, Fut8, Tbc1d16, Nr2f1, Trappc13, Ythdc1, Col11a1, Gbe1, Rbms3, Lage3, Aldoa, Chchd7, Tspyl5, Cdc23, Usp11, Nfyb, Rps4x, Taf3, Acta1, Taco1, Mtcp1, Eno3,
Ccdc85b, Ankrd37, Msl3, Chml, Zbed3, Ndufv3, Pgrmc1, Patj, Rfc5, Mrm3, Tmem164, Pola1, Eif3c, Acad9, Pyroxd1, Phka1, Polr1h, Tmem18, Rmc1, Rps6ka6, Clcn4, Flad1, Naa10, Fam13a, Rtl8a,
Tanc2, Nucks1, Aktip, Osbpl11, Ubl4a, Grk5, Slc1a6, Nfat5, Nkrf, Mid2, Lamp2, Dcaf12l2, Rpl36al, Tmem100, Psme2, Dhx37, Hrk, Cstf2, Ptgfrn, Lamp3, Rgmb, Vwde, Bclaf3, Macroh2a1, Fastkd1,
Llgl1, Plppr4, Magt1, Sclt1, Agap1, Cdc42se2, Cadm1, Mocs1, Nqo2, Abcb6, Rbm14, Gse1, Gpr143, Vbp1, Wdr44, Pex10, Pafah1b1, Strn, Camk1d, Hsd17b10, Rragc, Klhl34, Rbbp7, Apool, Mcmbp,
Slc10a3, Prickle1, Brwd3, Klf3, Slc25a11, Micall1, Phka2, Usp7, Zfx, Bex1, Cnot9, Map7d2, Pycard, Coro1b, Dpf2, Scml2, Fam50a, Slc36a1, Smim12, Slc2a1, Sra1, Mrpl43, Ppp1r9a, Tfpi, Psmb10,
Dlg3, Ndufb11b, Rangrf, Sema3f, Emc3, Upf3b, Ptchd1, Ebf3, Gchfr, Exosc4, Adnp2, Psmd5, Phf6, Vps8, Mettl21a, Mcoln2, Foxn3, Slc25a43, Rpl31, Srsf2, Itgb1, Yipf6, Kcmf1, Ctps2, Chchd1,
Lrat, Fhl1, Vamp7, Gnb5, Usp9x, Thnsl1, Cmss1, Tsfm, Alkbh3, Acp6, Taf5l, Picalm, Serpini1, Mcts1, Brcc3, Gdf11, Pex6, Iah1, Smg5, Narf, H2aj, Psenen, Pih1d1, B4galt5, Pip4k2c,
Arhgef6, Tmed7, Idh3g, Psmd10, Bend5, Sh3gl2, Amt, Gstt1, Ntrk3, Raph1, Ebf1, Bnip3l, Insig2, Cystm1, Ssr4, Septin6, Pcgf5, Nek11, Hs3st4, Gspt2, Snap29, Hnrnpu, Slc16a2, Pusl1, Tap1,
Polr1b, Chic1, Meg3, Mthfd2l, Prps1, Poc1a, Txlng, Mrpl55, Xpr1, Tceal5, Rgn, Setd3, Tmem234, Hccs, Tex14, Ammecr1, Alg13, Chchd2, Lsm10, Chst11, Tgfbr3, Hilpda, Eif2ak3, Tceal9, Nap1l3,
Eif5a, Ube2a, Cnih4, Xiap, Nexn, Rpl36a, Armcx2, Gria3, Rap2c, Ddb2, Coa3, Ids, Slc25a36, Ensa, Timm22, Snrpn, Cmc4, Slc35a2, Zdhhc9, Dcaf12l1, Pbdc1, Cxcl14, Mapkapk3, Pdha1, Trim9,
Cyfip2, Pi4k2a, Ap5z1, Zxdb, Nr1i2, Armcx6, Pdp1, Gemin8, Tmem220, Mrps35, Uty, Cebpg, Pja1, Ggcx, Nkap, Sh3kbp1, Fam199x, Xk, Psph, Cdk16, Ndufa11, Commd5, Stag2, Pkib, Sod2,
Arih2, Pcsk5, Nhs, Lrch2, Xpot, Jmjd4, Thoc2l, Bcap31, Grk6, Tln1, Meis1, Med14, Prok2, Ticam2, Arrb1, Dusp11, Gpm6b, Rbm25, Vwa8, B4galt7, Klhl4, Tab3, Fam241b, Carmil1, Rbbp4,
Armcx1, Mecp2, Pdk3, Rprm, Gcc2, Def8, Hk2, Txnl4a, Fech, Chm, Gprasp2, Adgrl3, Slc25a16, Map9, Spag4, Dtd1, Tfe3, Mrps33, Sapcd2, Znrd2, Borcs8, Chrdl1, Nup210, Slc25a10, Cyp20a1,
Pfkfb4, Crybb2, Sgms2, Ccdc59, Ankle1, Kdm5c, Prkx, Sf3b5, Obsl1, Tspan33, Rlf, Gatad2b, Ada, Stx3, Mospd2, Gtf2b, Dok5, Nfe2l2, Kdm5d, Btg1, Emd, Ddx17, Trappc2b, Ttc32, Rasef,
Esyt2, Fundc2, Tac1, Taf12, Slc35c1, Klf7, Foxm1, Sry, Zbtb20, Nbdy, Scn8a, Pdha2, Spatc1l, Fem1a, Tspan7, Pdzd11, Slc16a3, Tmem45a, Slc68a1, Nr2c2ap, Rp2, Gins3, Ctsb, Sephs2, Timm10,
Pole4, Prkca, Elp5, Irak1bp1, Tspan6, Jade3, Med29, Mrpl20, Rbm33, Rpl10-ps3, Ofd1, Kpnb1, Rit2, Hmbox1, Itpr1, Skp1, Smim3, Armcx4, Pdk2, Arhgef5, Pcyox1, Ddx3x, Cyld, Ppfia4, Tbc1d22a,
Lrrc8e, Armcx5, Sat1, Armcx3, Morf4l2, Gak, Trak2, Zfand2a, Ccnq, Bicd1, Fth1, Smim10l2a, Tmem177, Ttc5, Cnpy2

Set: Expression In SA01 Vs VUB03 hESCs GSE7179
Study: GSE7179
